Organism: Homo sapiens
Source: Harmonizome dataset Carcinogenome Chemical Perturbation Carcinogenicity Signatures
Set type: small molecule perturbation
Association: gene-small molecule perturbation associations by differential expression of gene following small molecule perturbation
Measurement: gene expression by L1000 assay

Increased expression (31):
PRR7, MCOLN1, BCL7B, MAP7, PHKG2, E2F2, RPL39L, LGMN, MSRA, CAPN1, TXNL4B, PACSIN3, TMED9, CNRIP1, TCEA2, PTGFR, OCLN, CMTR1, SPAG4, FUS, INTS3, MAP3K10, NUCB2, LTN1, FKBP14,
WASF3, OXR1, UCHL3, CPT1B, LILRB5, PPP2R5B

Decreased expression (26):
KIF20A, THAP11, CDKN1B, FIS1, PCNA, KIF14, AKR7A2, SLC5A6, COTL1, NFKBIA, POLG2, TRIB3, PSMB8, HMG20B, NCAPD2, KIF18A, COG2, FADD, PSRC1, COQ9, ACAA1, ASPM, AKR7A3, PITPNC1, TNIP1,
CORO1A

Gene set: CRCGN015_MCF10A.TP53.M_24H:L02
aflatoxin-b1 32.1 um perturbation at 24 h in MCF10A.TP53.M (Carcinogenome)
